# NCAPH

Organism: Homo sapiens
Source: CM4AI KOLF21J CRISPRi Gene Perturbation Atlas, Harmonizome

Up-regulated genes (364):
ABCA9, ABHD13, ABHD14B, ACTR1B, ACTRT3, ADAM15, AIFM2, AKR1C1, ALDH16A1, ALS2CL, AMDHD1, ANGPTL2, ANKRD37, ANO4, AP3S1, APOA1, APOC4, APOH, APOLD1, ARHGEF17, ARHGEF33, ARHGEF6, ARLN, ASB16, ASB18,
ASB6, ASNSD1, ATP13A2, ATP2A1, ATP2B2, ATP6V0B, AURKC, AVPI1, B3GALT9, B3GNT5, B9D2, BACC1, BCL6, BEST4, BEX3, BGLAP, BMP6, BORCS6, BRF2, BTN3A3, C10orf95, C11orf98, C16orf46, C16orf95, C1QTNF12,
C3, C7orf25, CABP1, CACNA1F, CBX4, CC2D1B, CCDC24, CCDC30, CCDC33, CCDC63, CCL15, CCM2L, CD40, CD5, CD99, CDC42EP5, CDK20, CEL, CEP131, CFAP90, CHMP6, CHST14, CIPC, CLK4, CLMB,
CLP1, COA1, COLGALT1, COMMD5, COX7A1, COX7C, CPNE5, CR1, CRIP1, CRYBB1, CTSF, CUTA, DACT3, DBF4B, DCX, DEPDC4, DGAT2, DLK1, DNAH7, DNAJC21, DNAJC30, DOLK, DPP7, DPYSL4, DTX1,
DUOX1, DUS3L, DYNC2LI1, DYNLT2, DYRK4, EEF2, EHMT2, ELOVL1, EPHB3, ERV3-1, ERVH48-1, ESPN, ETNK2, FAAH, FABP5, FAH, FAM110C, FAM161B, FAM241A, FAM43A, FAM47E, FAM8A1, FASTKD3, FER1L5, FERMT3,
FGFRL1, FICD, FOXB1, FPR3, GABRA2, GABRG1, GABRP, GHR, GHRHR, GLI4, GNB3, GPC1, GPR135, GPR137B, GPR3, GPX1, GRIN3A, GRK5, GRM7, GSKIP, GUCA1B, H2AC13, H2BC18, H3C2, HACD4,
HCN4, HDGFL2, HEMK2, HERC1, HES2, HK2, HRK, HTD2, ICAM1, IER3IP1, IL17RB, IMP3, IMPDH1, IQCC, IQCJ, IRAK4, IRF2BP1, ITGA1, KANK4, KCNC3, KCNH1, KCNIP2, KIAA2012, KIF26B, KIRREL2,
LAG3, LAYN, LBP, LDHD, LMX1B, LOC122539214, LRRC8E, LRRIQ1, LSMEM1, LYPD5, LZTR1, MACROH2A2, MAPK7, MARCHF11, MARCKSL1, MARS2, MCM3, MCOLN3, MESP2, METTL26, MID2, MIF4GD, MIS12, MIXL1, MMP25,
MMP9, MOSPD3, MPP1, MPZ, MT1F, MUCL3, MXD3, MYL11, MYNN, MZF1, NACA, NANOS1, NEK10, NICN1, NME6, NOS3, NOXO1, NPFFR1, NPRL2, NUBP2, NXPH1, OAT, OAZ1, OGDHL, OR1D2,
OSBPL5, OXSM, P2RX5, PALS1, PAQR4, PARVA, PATL2, PCYT1B, PDE6D, PDLIM7, PFDN4, PFKFB4, PGGHG, PIGP, PLXDC1, PLXNA2, PLXNA3, PLXND1, PNLIPRP2, PON3, POU2AF2, POU6F1, PPIB, PPP1R1C, PPP1R37,
PREP, PRKACA, PRMT1, PROM2, PRTG, PRX, PRXL2B, PTH2, R3HCC1, RAB15, RAB40A, RAD51, RADIL, RADX, RASSF7, RBM43, RBP7, RNF208, RNF212, RNF31, ROGDI, RPL10A, RTP1, SAMD14, SAMSN1,
SARM1, SEC14L6, SEMA4F, SEMA6B, SEPTIN5, SERPINF2, SH3RF2, SLC10A3, SLC16A11, SLC25A20, SLC26A3, SLC30A8, SLC37A2, SLC38A12, SLC43A2, SLC7A7, SLC9A9, SLCO2B1, SLFNL1, SLITRK4, SMIM10L2B, SMTNL2, SNX3, SPCS2, SPDYE21,
SPG21, SPON2, SPR, SRGAP3, STPG1, SUMO4, TBC1D23, TBC1D24, TCEAL1, TENT5C, TERB1, TEX264, TGFB1I1, TGFBI, THEMIS2, TIMM22, TM4SF18, TMEM114, TMEM150B, TMEM222, TMEM229B, TMEM248, TNIP2, TOE1, TOMM40L,
TPRN, TRIB3, TRPM4, TSPEAR, TUBGCP6, TWIST2, UPK1A, UPK3BL2, USP18, UTF1, VASP, VIPR2, VPREB3, WBP2NL, WFDC2, WFDC3, WFS1, WLS, WNT3, XPA, YDJC, ZBTB22, ZBTB7C, ZFPL1, ZFYVE19,
ZNF205, ZNF234, ZNF335, ZNF337, ZNF341, ZNF358, ZNF385C, ZNF432, ZNF468, ZNF473, ZNF501, ZNF517, ZNF777, ZNF99
